# AR (DataSet_01_192)

Organism: Homo sapiens
Source: KnockTF
Method: differential expression after knockdown or knockout of a transcription factor or cofactor; direction is not given

Most changed genes, in the source's order (500):
FKBP5, DAPL1, AR, FASN, NSA2, CRELD2, UBE2T, HSPB6, ATOX1, SIGMAR1, CDC20, LMNB2, SNAI2, CCNB2, APOD, MAL2, TFF3, ABCA1, GPNMB, ATP5MC1, MAOA, DUSP3, ZBTB16, BOLA3, LDLR,
PLEKHB1, ACSS2, MYC, BOP1, CLDN3, PGM5, MBOAT2, ATP1A1, TRMT112, LSM4, GINS2, PBK, SDF2L1, ANXA1, TSC2, HSPE1, CDCA5, CAMKV, TRIB3, NCAPG, PRC1, HSD11B2, DDIT3, FYCO1, DNAJB9,
ACOT7, GMPR, TKTL1, GPER1, ASS1, PTTG1, CRYAB, AURKA, UBE2C, MRPL11, DNMT1, EBNA1BP2, DUSP1, ADM2, EMX2, CITED2, FOXA1, YPEL1, PNCK, KIFC1, ZNF467, PGF, RHPN2, CTPS1, MPC1,
GLRX, ACAT2, GNPDA1, GOT1, PPIL1, MIOS, DCXR, RASD1, GSTO1, SNRPF, ZNF524, GSS, DUSP26, RAB31, MRPL20, BNIP3L, CXADR, FAM177B, VEGFA, PIGP, NDUFAF2, TTF2, HMMR, LRATD2, SCARNA11,
TIMELESS, TSPAN8, MALL, TTLL12, POLR3K, NRN1, FGF9, CYP27B1, FEN1, PANX2, RPS28, EBP, CCDC6, RRM1, AHNAK2, PPA1, PCMTD1, SH3PXD2A, PAG1, SCARNA8, SPC24, MAP1S, NAA38, NOTCH3, ID2,
RORC, ELMOD1, SARS1, EDN2, ZKSCAN1, AURKB, OAF, NHSL3, ZNF91, ATG9B, KRT19, FH, VCX, CENPV, RABEPK, HSPB3, SPA17, CYFIP2, SRP68, PSMB3, BMP2, NHP2, TROAP, ARHGEF2, NUSAP1,
MDC1, SYTL1, NIM1K, RPS7, MYBPC3, CENPN, MT3, DNAJB2, LMNB1, PNPO, PIK3IP1, ASF1B, SEMA4D, SACK1D, NPM3, TOP2A, CEL, TMEM125, ALYREF, RPL23, KATNB1, ATAD3A, MRPS23, RRS1, THOP1,
DACH1, RNASEH2A, RPL29, LGALS7, MB, TBPL1, DHCR7, VCAN, CEBPG, IQCN, ELAPOR1, PIMREG, TXNIP, CENPM, ZFHX2, MYO1D, TUBB2B, RAB40C, CCNA2, NDRG1, G6PC3, BIRC5, PCCB, FAM167A, SCNN1A,
BIK, SNAP91, PRPH, EMX2OS, RAI14, LEF1, PALLD, ELF3, ATAD2, ASCL2, IFITM2, SRPK1, UNC5A, FOXD1, UROS, ENO2, SLC2A12, CEP55, FOXO4, PLTP, ASPM, RAD51AP1, SLC2A1, FADS1, HJURP,
MAPRE1, CDKN3, SRM, PFKFB4, KLHL42, MAP4K2, DLGAP5, TUBA3D, SNORA67, PRAC1, CACNA1I, MEGF6, PTRH1, AHCY, PLEKHA6, RGS2, RHBDL1, GINS3, DHCR24, RB1CC1, AARS1, FNBP1L, PGRMC2, NUDT3, HINT2,
MGC87042, LIMCH1, NME1-NME2, PGD, RUVBL1, PERP, NOP56, LOC81691, CCND3, PTDSS1, CKS2, SLC6A16, PDSS1, LPAR5, YPEL3, SLC8A2, NCAPD2, EEF1AKMT3, GLA, SLC29A2, ANGPTL4, EIF5A, GOT2, GSTA4, DUOX1,
TP53INP1, XBP1, MAPKAPK2, CACNB3, FLJ43681, PTTG3P, GSTA3, H1-2, HSPA5, LRRC8A, KIF2C, CDH18, RTN1, ATF4, RBPMS2, SDC4, CDCA2, CEBPD, HES6, TUBA1B, CYP3A5, SLC23A3, TBCB, ERBB3, TUBB4B,
ARPC5L, MRPL41, CENPF, FBXO5, NDUFS5, MTARC1, DBI, ITGA5, ILDR1, DNAJB11, GCA, ADGRB3, GRHL2, TMEM160, CGNL1, ST3GAL1, NDUFS8, RAB6B, NOP16, FAM162A, GAS6, RNF149, KAT2B, VIPR1, ODC1,
FABP6, MYLIP, SDCBP2, SNORA79, GLB1, ZMIZ2, NDUFS7, BRI3, CDC123, CDH1, UQCRQ, IFITM3, CKLF, PSMD1, CTDSP2, NRCAM, WIPI2, VAT1, CKAP2L, GNG4, TPX2, MTMR11, TJP3, SERINC2, CFL1,
NUP93, KIFC2, RRM2, GTPBP4, KLF3-AS1, RACGAP1, JPH1, RFX5, LYAR, NOLC1, CALCOCO1, BCAT2, STC2, H4C3, GDF15, NCAPG2, NUMA1, ERO1A, PPAT, POP5, NFE2L1, NDUFV1, E2F2, RANGAP1, ULBP1,
RNF145, PPFIBP2, MFSD6, GGCT, DCTPP1, MCM3, CCNE2, TK1, KIDINS220, UTP11, VCX3A, KIF5C, SDSL, LARP6, ALDH3A2, EXOSC1, TBC1D31, STX3, TGFBR3, TYMS, TUFT1, OXCT1, PUS1, FBXO32, SH2B3,
HMGN2, MRPL12, TMEM106C, COL7A1, H2AC19, CENPU, KLK4, DDX10, LAMB3, DKK3, CEMIP2, S100A11, LRP10, FIBP, MAD2L1, APOO, HMOX1, LGALS7B, CIAO2B, NME1, SAFB2, LGI2, AHNAK, NUDT1, ISOC2,
RRAS, OSTF1, ABCG4, IMP4, ABR, SLC9A1, RPA3, H2BC21, NXPH4, OXTR, SSR1, LRRC28, BTBD6, ABTB1, SAP30, DDX21, OAT, CALM3, GPC4, C1QBP, EXOC3, PLXNA3, HNRNPAB, PGAM2, BMP7,
ATP6V1B2, DPYSL4, PXMP2, KIF22, S100P, SRPRB, ICAM3, KLF4, AGT, POLE4, RNF187, CDCA8, TMCO1, ANTXR2, OSBP, SLCO2A1, LY6E, MACROD1, NDUFA7, COPS6, SNRPG, TMEM237, PI4KB, CTSL, CPTP,
LRP4, PUSL1, IDH2, MBNL2, PGGHG, RANBP1, DDIT4, ZNF444, ANKRD12, SLC1A3, SLC17A7, SYNM, SNTB1, GPATCH4, H19, COBL, CPNE3, POLE2, RHOB, GPSM2, DUT, GNG10, GRB10, CRY2, SSPOP
